Gene set: CPC006 HT115 6H-dl-pdmp-64.0
Species: Homo sapiens
Database: Enrichr library LINCS L1000 Chem Pert
Set type: genes differentially expressed after treatment with a drug or compound
Resource: https://clue.io/

Up-regulated or higher (104):
- ABCC2 (ATP binding cassette subfamily C member 2)
- ACAN (aggrecan)
- ACOX1 (acyl-CoA oxidase 1)
- ADAM18 (ADAM metallopeptidase domain 18)
- AKAP13 (A-kinase anchoring protein 13)
- ALDH1A2 (aldehyde dehydrogenase 1 family member A2)
- ANK2 (ankyrin 2)
- AP2S1 (adaptor related protein complex 2 subunit sigma 1)
- APOBEC3G (apolipoprotein B mRNA editing enzyme catalytic subunit 3G)
- APOOL (apolipoprotein O like)
- ARHGEF16 (Rho guanine nucleotide exchange factor 16)
- ARL2BP (ARF like GTPase 2 binding protein)
- ASCL1 (achaete-scute family bHLH transcription factor 1)
- ATAD2 (ATPase family AAA domain containing 2)
- ATG14 (autophagy related 14)
- ATP2B3 (ATPase plasma membrane Ca2+ transporting 3)
- ATP9B (ATPase phospholipid transporting 9B)
- BCLAF1 (BCL2 associated transcription factor 1)
- BMP7 (bone morphogenetic protein 7)
- BRAP (BRCA1 associated protein)
- BTNL2 (butyrophilin like 2)
- CALU (calumenin)
- CD4 (CD4 molecule)
- CD40 (CD40 molecule)
- CD74 (CD74 molecule)
- CD8B (CD8 subunit beta)
- CDKN1C (cyclin dependent kinase inhibitor 1C)
- CENPN (centromere protein N)
- CEP72 (centrosomal protein 72)
- COCH (cochlin)
- CPNE6 (copine 6)
- CTDP1 (CTD phosphatase 1)
- CTDSP1 (CTD small phosphatase 1)
- CUL9 (cullin 9)
- DCUN1D4 (defective in cullin neddylation 1 domain containing 4)
- DDX19A (DEAD-box helicase 19A)
- DDX52 (DExD-box helicase 52)
- DHRS12 (dehydrogenase/reductase 12)
- DYRK1B (dual specificity tyrosine phosphorylation regulated kinase 1B)
- ELOC (elongin C)
- ERG28 (ergosterol biosynthesis 28 homolog)
- FZD1 (frizzled class receptor 1)
- G6PC2 (glucose-6-phosphatase catalytic subunit 2)
- GAPDH (glyceraldehyde-3-phosphate dehydrogenase)
- GBE1 (1,4-alpha-glucan branching enzyme 1)
- GM2A (ganglioside GM2 activator)
- GNAI3 (G protein subunit alpha i3)
- GNG5 (G protein subunit gamma 5)
- GORASP2 (golgi reassembly stacking protein 2)
- GRM4 (glutamate metabotropic receptor 4)
- GYG2 (glycogenin 2)
- H2BC8 (H2B clustered histone 8)
- HAX1 (HCLS1 associated protein X-1)
- HBB (hemoglobin subunit beta)
- HNRNPDL (heterogeneous nuclear ribonucleoprotein D like)
- HUNK (hormonally up-regulated Neu-associated kinase)
- IFI44L (interferon induced protein 44 like)
- IFNA2 (interferon alpha 2)
- IGFBP1 (insulin like growth factor binding protein 1)
- IGFBP2 (insulin like growth factor binding protein 2)
- IGFBP6 (insulin like growth factor binding protein 6)
- IMPDH1 (inosine monophosphate dehydrogenase 1)
- ISG20L2 (interferon stimulated exonuclease gene 20 like 2)
- ITFG2 (integrin alpha FG-GAP repeat containing 2)
- ITGB5 (integrin subunit beta 5)
- KBTBD11 (kelch repeat and BTB domain containing 11)
- KIF18B (kinesin family member 18B)
- KIF25 (kinesin family member 25)
- KIFC3 (kinesin family member C3)
- LAMP1 (lysosome associated membrane protein 1)
- LSM14A (LSM14A mRNA processing body assembly factor)
- MARS1 (methionyl-tRNA synthetase 1)
- NFIB (nuclear factor I B)
- NFX1 (nuclear transcription factor, X-box binding 1)
- NOX4 (NADPH oxidase 4)
- NPAS2 (neuronal PAS domain protein 2)
- NPM1 (nucleophosmin 1)
- NPR2 (natriuretic peptide receptor 2)
- NR3C1 (nuclear receptor subfamily 3 group C member 1)
- NRG1 (neuregulin 1)
- OSBPL8 (oxysterol binding protein like 8)
- PMAIP1 (phorbol-12-myristate-13-acetate-induced protein 1)
- PMS2P3 (PMS1 homolog 2, mismatch repair system component pseudogene 3)
- PODNL1 (podocan like 1)
- PPIA (peptidylprolyl isomerase A)
- PPP4C (protein phosphatase 4 catalytic subunit)
- RASA1 (RAS p21 protein activator 1)
- RHOV (ras homolog family member V)
- RPS16 (ribosomal protein S16)
- RTN3 (reticulon 3)
- TBC1D1 (TBC1 domain family member 1)
- TG (thyroglobulin)
- TGM2 (transglutaminase 2)
- TM9SF1 (transmembrane 9 superfamily member 1)
- TNFSF11 (TNF superfamily member 11)
- VIPAS39 (VPS33B interacting protein, apical-basolateral polarity regulator, spe-39 homolog)
- WWC2 (WW and C2 domain containing 2)
- ZNF132 (zinc finger protein 132)
- ZNF783 (zinc finger protein 783)
- ZNF787 (zinc finger protein 787)
- ZNF79 (zinc finger protein 79)
- ZNHIT2 (zinc finger HIT-type containing 2)
- ZNHIT3 (zinc finger HIT-type containing 3)
- ZNHIT6 (zinc finger HIT-type containing 6)

Down-regulated or lower (81):
POLD4 AQP1 CARTPT MIF CDK9 WASHC3 BEX4 ANXA7 CAP2 IKBKB ATP5F1D EVL CHL1 CORIN SINHCAF TMEM109 PARP1 DPF2 ABCG1 KIAA0509 BGN BICD2 KYAT3 GINS3 PKLR
CLUL1 POLE2 ZNF10 DPY19L2P2 PTPRK EHMT1 TARBP1 GART MICALL1 TMEM80 NALF2 AXIN1 TPM1 ENDOU USP22 HNF4A CCND3 LHFPL6 EIF1 CDC25B CCL17 ABHD17A TIMM9 DUSP4 FST
TDRD3 ERBB2 SATB1 ESRRA MAPK13 HAUS7 ARHGEF2 MAN2B1 TBPL1 CCL5 HNRNPH2 CLDN18 ABHD6 BDH2 FSD1 CHST3 C2CD2L EIF3K SOX11 IGF2BP2 DMPK C2CD2 UBE2L6 MELK FCER1G
FGF18 BAD AQP5 AKR1C1 DENR CAPG
